Organism: Homo sapiens
Source: Harmonizome dataset CMAP Signatures of Differentially Expressed Genes for Small Molecules
Set type: small molecule perturbation
Association: gene-small molecule associations by differential expression of gene following small molecule perturbation
Measurement: gene expression by microarray

Increased expression (96):
ABCG1, ACKR5, ACVR1B, ADD2, ADORA1, ADRA2C, AK5, APOBEC1, APOL1, ARRB1, ATAT1, BGN, BMP8B, CARD10, CD300A, CDON, CHN2, CLCF1, CNMD, COMT, COX6A2, CREBBP, DDR1-DT, DGCR8, DICER1,
DPEP2, DRD2, E2F5, EFNB3, EGF, EPN2, ESR1, FAM106A, FCGR2C, FGD1, GDF2, GGA1, GNA11, GNLY, GRIN1, GTPBP1, HLA-DPA1, HOXD9, HTR5A, IFITM1, ING2, INO80B, ISG20L2, ITGA6, ITGB1BP2,
KCNAB3, KCTD2, KIAA0513, MAP4, MATN1, MLXIPL, PENK, POU5F1P4, PPP1R17, PSMD5, PTCRA, PTGIS, PTPN11, PTPRJ, RAD52, RDH5, REPS1, RGS12, RIPOR2, RUNX2, RYR2, SAA3P, SEMA4F, SERPINE1, SEZ6L,
SIRT3, SLC24A2, SPAG1, SPTLC2, SSX7, STOML1, TAGLN3, THRB, THSD7A, THTPA, TSPAN2, UPF3A, VAMP2, VPS13B, WWOX, YIPF2, ZNF185, ZNF205, ZNF639, ZNF688, ZNF749

Decreased expression (96):
- GPRASP1 (G protein-coupled receptor associated sorting protein 1)
- RCAN3 (regulator of calcineurin 3)
- RNF121 (ring finger protein 121)
- NABP2 (nucleic acid binding protein 2)
- GNRH1 (gonadotropin releasing hormone 1)
- XYLT2 (xylosyltransferase 2)
- TUBG2 (tubulin gamma 2)
- CD180 (CD180 molecule)
- PIK3C2B (phosphatidylinositol-4-phosphate 3-kinase catalytic subunit type 2 beta)
- PERP (p53 apoptosis effector related to PMP22)
- TRPS1 (transcriptional repressor GATA binding 1)
- KLK5 (kallikrein related peptidase 5)
- SLC35F6 (solute carrier family 35 member F6)
- CEP295 (centrosomal protein 295)
- GPATCH2L (G-patch domain containing 2 like)
- CHRNB1 (cholinergic receptor nicotinic beta 1 subunit)
- LTBP2 (latent transforming growth factor beta binding protein 2)
- MAGEH1 (MAGE family member H1)
- MRTFB (myocardin related transcription factor B)
- CTSD (cathepsin D)
- RIN1 (Ras and Rab interactor 1)
- PTH2R (parathyroid hormone 2 receptor)
- KIF24 (kinesin family member 24)
- TBX19 (T-box transcription factor 19)
- TMEM140 (transmembrane protein 140)
- BCL2L2 (BCL2 like 2)
- MEFV (MEFV innate immunity regulator, pyrin)
- TRIM36 (tripartite motif containing 36)
- CD70 (CD70 molecule)
- TRAF1 (TNF receptor associated factor 1)
- RAB3IL1 (RAB3A interacting protein like 1)
- BEND5 (BEN domain containing 5)
- SCAI (suppressor of cancer cell invasion)
- L2HGDH (L-2-hydroxyglutarate dehydrogenase)
- RPL23AP32 (ribosomal protein L23a pseudogene 32)
- METTL2B (methyltransferase 2B, tRNA N3-cytidine)
- TINF2 (TERF1 interacting nuclear factor 2)
- CRYL1 (crystallin lambda 1)
- GTPBP3 (GTP binding protein 3, mitochondrial)
- H3C8 (H3 clustered histone 8)
- ZNF134 (zinc finger protein 134)
- NOL10 (nucleolar protein 10)
- GABRA2 (gamma-aminobutyric acid type A receptor subunit alpha2)
- NINJ2 (ninjurin 2)
- TMC5 (transmembrane channel like 5)
- ZHX2 (zinc fingers and homeoboxes 2)
- ZC2HC1A (zinc finger C2HC-type containing 1A)
- STX1A (syntaxin 1A)
- DNMBP (dynamin binding protein)
- VCPIP1 (valosin containing protein interacting protein 1)
- COL4A2 (collagen type IV alpha 2 chain)
- HYAL2 (hyaluronidase 2)
- PPP4R3B (protein phosphatase 4 regulatory subunit 3B)
- NXPE3 (neurexophilin and PC-esterase domain family member 3)
- ZNF611 (zinc finger protein 611)
- EMSY (EMSY transcriptional repressor, BRCA2 interacting)
- LOC390998
- ZNF428 (zinc finger protein 428)
- FBRS (fibrosin)
- CXCL2 (C-X-C motif chemokine ligand 2)
- SYNC (syncoilin, intermediate filament protein)
- ANGEL1 (angel homolog 1)
- GSDMD (gasdermin D)
- SLC8B1 (solute carrier family 8 member B1)
- RAC3 (Rac family small GTPase 3)
- H2BC15 (H2B clustered histone 15)
- ZSCAN16 (zinc finger and SCAN domain containing 16)
- TNFRSF13B (TNF receptor superfamily member 13B)
- STAT5A (signal transducer and activator of transcription 5A)
- SPINT1 (serine peptidase inhibitor, Kunitz type 1)
- TGFBR3 (transforming growth factor beta receptor 3)
- UCN (urocortin)
- UBE2NL (ubiquitin conjugating enzyme E2 N like (gene/pseudogene))
- C1RL (complement C1r subcomponent like)
- MAGED1 (MAGE family member D1)
- LOC729164
- H1-5 (H1.5 linker histone, cluster member)
- LSM14B (LSM family member 14B)
- A2M (alpha-2-macroglobulin)
- COLQ (collagen like tail subunit of asymmetric acetylcholinesterase)
- SH3TC1 (SH3 domain and tetratricopeptide repeats 1)
- RNF19A (ring finger protein 19A, RBR E3 ubiquitin protein ligase)
- IPO13 (importin 13)
- CROT (carnitine O-octanoyltransferase)
- TRPV1 (transient receptor potential cation channel subfamily V member 1)
- CLN6 (CLN6 transmembrane ER protein)
- MPZ (myelin protein zero)
- MIR22HG (MIR22 host gene)
- SIGLEC15 (sialic acid binding Ig like lectin 15)
- LRRK1 (leucine rich repeat kinase 1)
- RAB23 (RAB23, member RAS oncogene family)
- ART1 (ADP-ribosyltransferase 1)
- ABCB4 (ATP binding cassette subfamily B member 4)
- GBF1 (golgi brefeldin A resistant guanine nucleotide exchange factor 1)
- FHL3 (four and a half LIM domains 3)
- SKA1 (spindle and kinetochore associated complex subunit 1)

Set: meglumine-3068
